Gene list: Rnaseq Scerαwt Vs Scerαko GSE126872 1
Species: Mus musculus
Database: Enrichr library RNAseq Automatic GEO Signatures Mouse
Study: GSE126872
Set type: genes differentially expressed between conditions of a GEO RNA-seq study

Up-regulated or higher (250):
Aagab, Acat1, Acta2, Actc1, Actr6, Adam12, Adck5, Adh5, Ago1, Ammecr1, Ank1, Ano5, Arhgef10l, Arhgef6, Arid3a, Arl4c, Asap2, Asnsd1, Atad2, Atp5f1c, Atp5if1, Bacc1, Barx2, Begain, Best3,
Blnk, Cad, Capg, Capns1, Castor2, Cavin3, Cbx3-ps6, Ccdc62, Ccnb1, Ccnd1, Cd109, Cdkn1c, Cers1, Cfap119, Cfap298, Chmp7, Chn2, Cmtm4, Col1a1, Col3a1, Col5a3, Cops5, Cox7b, Crip2, Cs,
Csad, Csnk1g2, Cul7, Dbn1, Dbnl, Ddah2, Denr, Cit, Drp2, Dtx4, Dtymk, Efr3b, Efs, Ehmt2, Ei24, Eif2b4, Elovl6, Emp2, Eno1, Ergic1, Exoc3l2, Fam234a, Fam53b, Fbxl6, Fdft1,
Fhip2a, Fign, Fndc5, Foxo4, Foxred2, Fscn1, Gask1b, Gm10175, Gm10297, Gm12397, Gm12481, Gm13577, Gm21972, Gm28438, Gm29288, Gm42791, Gm4617, Gm5805, Gm7729, Gm8502, Gm9493, Gnptab, Gspt2, Gtf3a, Gtpbp3,
H1f0, H2ac11, H2bc24, Hacl2, Haghl, Haus6, Hdac10, Heyl, Hikeshi, Hk1, Hmgxb4, Hunk, Id2, Idh3b, Ift140, Il17rc, Inhbb, Inpp5b, Inppl1, Iqch, Kdg4, Klhl42, L3hypdh, Lrp2bp, Lsm7,
LTO1, Lysmd4, Lzic, Lzts2, Mad2l1, Manbal, Mapk3, Marchf8, Mcat, Mcm2, Megf10, Mib2, Micall2, Mlec, Mrps27, Msantd4, Mtcl2, Mthfr, Mvb12b, Myg1, Mylk4, Myog, Myzap, Nab2, Nabp2,
Nat14, Ndc1, Ndufa8, Ndufc2, Nfic, Ngfr, Nmnat2, Nphp1, Nrep, Nt5dc2, Nthl1, P3h1, Pak3, Park7, Pcdhb4, Pdcd5-ps, Pdcl3, Pgap4, Pgpep1, Pisd-ps1, Podxl2, Popdc2, Ppm1f, Ppp1r2-ps4, Praf2,
Prickle2, Prkag2, Prkca, Prorp, Prss23, Pxdn, R3hdm4, Rad23a, Rad50, Rbck1, Rfc4, Rhebl1, Rnf187, Rpa1, Rpl36a-ps3, Rps12-ps4, S100a4, Samd15, Scarf2, Scd2, Serpinh1, Sertad4, Rfc1, Slc25a28, Slc25a4,
Slc5a2, Slco5a1, Smarca5-ps, Smim10l1, Smim15, Sort1, Sox8, Spats2l, Sppl2b, Srl, Sspn, Ssx2ip, Stard5, Stox2, Stub1, Tagln, Tbca, Tbkbp1, Tcf3, Tctn1, Tgfb2, Tle5, Tmem233, Tmem256, Tmem38b,
Tnnt2, Trim55, Tspan15, Ttc5, Ttf2, Ttn, Tuba1a, Uqcc1, Usp46, Usp5, Vars1, Vdac3, Wfs1, Zbtb14, Zbtb47, Zfp1009, Zfp251, Zfp652, Zfp710, Zfp867, Zgrf1, Zkscan8, Znhit1, Zranb3, Zscan29

Down-regulated or lower (250):
1700128F08Rik, 2310022A10Rik, 9130008F23Rik, 9330151L19Rik, Abcb1b, Acmsd, Acsl4, Adar, Adhfe1, Afg2a, Ahsa2, Akt2, Alox8, Aloxe3, Amd2, Angptl4, Ankrd1, Aopep, Ap4m1, Areg, Arrdc3, Arsj, Asb5, Atg4d, Atp10b,
Atxn2, Bag5, Bcl3, Btaf1, Btg2, Btnl10, Cadm4, Ccdc137, Cdkl5, Cdr1, Cebpd, Cers6, Cgas, Cgn, Ciart, Cldn1, Cltb, Cracd, Crebzf, Crx, Csrnp2, Cxcl1, Cxcl15, Cxcr2, Cyp2ab1,
Cystm1, Dio2, Dipk1b, Donson, Dusp1, Elovl4, Eno1b, Epb41, Epha2, Epha7, Ephb2, Ermn, Fam171b, Fam241b, Fam32a, Fkbp5, Fmod, Fndc3a, Foxp2, G430049J08Rik, Gbp2, Gbp6, Gcm1, Gdnf, Glis3,
Gm10250, Gm10780, GM11168, Gm12276, Gm12435, Gm13608, Gm14735, Gm14914, Gm15185, Gm16061, Gm21988, Gm2316, Gm2541, Gm3052, Gm38356, Gm3883, Gm44578, Gm45038, Gm4735, Gm4767, Gm4924, Gm7645, Gm7909, Gm9892, Gm9964,
Gpr68, H2-DMb2, H2bc23, Hdx, Helz2, Htr2b, Ier5, Ifitm3, Igf2bp2, Il1rap, Ilf2, Isg20, Jph1, Kansl1l, Kcnj2, Klhl15, Klhl29, Krt26, Lipt1, Lox, Lrba, Ltbp1, Magi3, Map4k2, Mbnl3,
Mgarp, Mitd1, Mrps18b, Myd88, Myf5, Myh8, Myocd, Naf1, Nampt, Ndrg1, Nek11, Nmrk2, Nptn, Nr1d2, Nuak2, Oat, Or10ac1, Id3, Or2r2, Or2v1, Oscp1, Osmr, P2ry4, Parvb, Pcdh17,
Pcdh19, Pcdhga5, Pcdhgb4, Pfkp, Pias4, Pibf1, Plbd1, Plekho2, Plk3, Pln, Polr3h, Ppp3cc, Prg4, Prkce, Prkx, Pstk, Ptger4, Rai2, Rbm48, Rcsd1, Recql, Rfk, Rftn1, Rgs4, Rhoq,
Ripk1, Ripor2, Rmdn1, Rnaset2a, Zfp36, Rnf146, Ror1, RP23-417L14.6, RP24-560O24.2, RP24-77E13.10, Rpl21-ps10, Rps6ka3, Rtn4rl2, Runx1, Samd4, Sat1, Sbno2, Scn7a, Serpinb8, Shisa3, Shq1, Siglecf, Skida1, Slc10a1, Slc10a6,
Slc16a1, Slc1a5, Slc41a1, Slco1a6, Sp4, Srsf5, Stard13, Stat2, Stc2, Stx19, Styx-ps, Suv39h1, Syn2, Synpo2, Tbc1d10a, Tcaf3, Tcp11l2, Tgif1, Thbs4, Timm8a1, Tlcd5, Tle4, Tmem126a, Tmem181b-ps, Tmprss11g,
Tox, Tpm3, Trpc1, Tsc22d2, Ttc16, Ttc23, Txlng, Txnrd3, Ube2k, Ube2l6, Upb1, Ust, Vcf2, Vmn1r58, Vmp1, Vsx2, Xkr8, Xlr3a, Xrcc4, Yju2, Zbtb10, Zfp688, Zfp869, Zfp945, Zic1
